Organism: Homo sapiens
Source: Enrichr library LINCS L1000 Chem Pert
Set type: genes differentially expressed after treatment with a drug or compound
Resource: https://clue.io/

Up-regulated or higher (141):
SELENOP, PRKAR2B, LRP4, ITGA6, IDH1, ALDOB, SERPING1, CEMIP2, HLA-DQA1, STOM, FGF13, LYZ, RAB31, SOX9, QSOX1, PPIC, FERMT2, CYP1B1, HSPB8, SOX4, FOXO4, CEBPA, PLAU, PPBP, TXNRD1,
CSRP1, GABARAPL1, HLA-DRA, SERPINE2, HBD, IFI30, TKT, EPHX1, SAT1, POR, OSR2, FADS1, HMOX1, PDE8B, GSTM3, SCPEP1, YBX3, AKR1C3, CSRP2, GNB5, GSTA4, LOXL2, CEMIP, ALDOC, STX1A,
NTS, CAV1, KDM5B, RNASE2, CDKN1A, GM2A, CES1, ASPH, RGS2, SYNGR3, ACTG2, ME1, DSE, ADGRE5, STXBP1, STC1, CD24, SCD, CTSL, SNX2, PFKM, DUSP1, HMGCS1, IFITM1, GSTA1,
FN1, CFD, MYO1B, GPR161, TFPI, CD55, KCNN4, ENO2, GSE1, AOX1, GDF15, EPB41L2, GULP1, SDCBP, WNT5A, MMD, SLC39A14, TMSB15A, IGKC, IGF2BP3, FSTL1, AKAP12, STAR, NDRG1, INSIG1,
AQP3, COL1A1, ISG15, SC5D, SGK1, FADS3, ST6GALNAC2, LTBP1, PRAME, RBP1, SQSTM1, ATP1B1, MAOA, CDKN1C, TXNIP, EFEMP1, TIMP1, LBH, PYGL, RHOBTB3, MID1, ANXA1, VLDLR, CMAHP, MT1X,
ADM, TGFBI, DAPK1, HMGN3, ACLY, DDIT4, TUFT1, REEP1, TSPAN3, PLA2G2A, CAV2, GLRX, MGLL, FBLN1, DNAJC6, SERPINB1

Down-regulated or lower (77):
ANAPC5, ANP32B, BDH1, BIRC5, C1QBP, CA12, CCNA2, CHL1, CKS1B, CKS2, CYTIP, DCK, DNAJC9, DPH2, DTL, DUSP2, DUT, EGR3, EIF5, ESR1, FN3KRP, GATA3, GINS1, GINS2, GJA1,
GNAS, GRWD1, H2AX, H2BC8, ICAM3, IGLV3-19, KCTD12, KLK10, KLK11, KLK6, LIG1, LPAR1, LTF, MAD2L1, MAL, MCM3, MREG, MRPL12, MUC16, NRIP1, NXT1, PARP2, PBK, PCNA, PELI1,
PIP, PLCL2, PLK1, POLE2, POLE3, PPIF, PTGDS, PTX3, PXMP2, RFC3, RGS1, RNF167, SELL, SIAH2, SMC4, SNRPB, SPON1, SUV39H1, TACSTD2, THAP11, TLCD3A, TYMS, UBE2C, URI1, XBP1,
YKT6, ZDHHC6

Gene set: LJP008 MCF7 24H-entinostat-10
